Organism: Mus musculus
Source: Enrichr library TF Perturbations Followed by Expression
Set type: genes differentially expressed after knockdown, knockout, mutation or overexpression of the named gene
Resource: http://www.ncbi.nlm.nih.gov/geo/

Up-regulated or higher (368):
A4galt, Abat, Abca2, Abcd1, Abhd4, Acsf2, Adar, ADH1A, Adhfe1, Akap13, Akap7, Aldh2, Aldh3b1, Aldh6a1, Alg2, Angptl7, Ankrd12, Antxr1, Apobec1, Apod, Apof, Arfgap3, Por, Arg1, Arhgap29,
Arhgef12, Arhgef25, Arsa, Atf3, Atg2a, Atl1, Atp6ap2, B4galt5, Bbs2, Bbs4, Bcas3, Bst2, Btd, Btg2, C12ORF57, C3, Cacfd1, Calcoco1, Camk2n1, Casp12, Castor2, Catsperd, Cavin2, Cbx4, Ccdc186,
Ccl5, Ccn1, Ccpg1, Cdc42ep5, Chrdl2, Cish, Cldn10, Clec2d, Clip3, Cmtm3, Cpq, Creb3, Crebrf, Creg1, Cth, Ctns, Ctsl, Ctso, Cttnbp2nl, Ctxn1, Cxcl10, Cxcl17, Cyp27a1, Dagla, Dapk1,
Ddit4, Ddr2, Ddx60, Dennd5a, Dgka, Dhtkd1, Dmpk, Dnal1, Dpp7, Dtx3l, Dusp1, Dyrk1b, Edem2, Egr1, Egr2, Lbp, Eid3, Eif2ak2, Eppin, Ero1b, Fah, Fam120b, Fbxl20, Fbxo36, Fcgrt,
Fgb, Fgfr2, Fgfrl1, Fgg, Fkbp14, Fmo1, Fmo3, Folh1, Fos, Foxn3, Foxo1, Fzd2, Gaa, Gab1, Gab2, Gabarapl1, Galm, Gatd1, Gbp2, Gbp3, Gbp7, Gch1, Gdpd3, Gdpd5, Ggh,
Ghr, Glb1, Glis3, Glrb, Gnao1, Gne, Gpc4, Gpnmb, Gpr146, Gpr75, Gpt2, Gramd1a, Gramd1b, Grn, Gsap, H1f0, H1f2, H2bc4, Hbegf, Helz2, Herc6, Hexa, Hexb, Hp, Hyal1,
Idua, Ifi211, Ifi27, Ifi35, Ifi44, Ifit1, Ifit3, Ifitm3, Ifngr2, Igfbp5, Il1r1, Il6st, Inpp1, Inpp4a, Inpp5k, Insr, Irf7, Irf9, Irgm1, Irs2, Isg15, Itgbl1, Itm2b, Itm2c, Jarid2,
Jun, Kcnip3, Kdm7a, Khk, Kif5c, Klf15, Klhl24, Lcn2, Lgals3bp, Lgals9, Lgi3, Lgr4, Lipa, Lipe, Lix1l, Lpin1, Lrg1, Lrp1, Lrrc61, Ly6e, Maff, Man2a2, Map3k14, Mast4, Mblac2,
Mdm2, Mex3a, Mfsd11, Mir192, Mir22, Mme, Mocs1, Mov10, Mro, Mx2, Mxd4, Mxra8, Myo6, Naglu, Nbr1, Ndrg2, Nectin2, Nedd9, Nfat5, Nipal3, Npdc1, Nr4a1, Nrbp2, Nrip3, Nt5e,
Nucb1, Oas2, Oas3, Oasl2, Obp2a, Ogn, Omd, Id3, Orai3, Os9, Ovgp1, Pard6g, Parp11, Parp14, Pcmtd1, Pcmtd2, Pcolce, Pdcd4, Pdgfc, Pdgfra, Pdk2, Ggt1, Phyhd1, Pink1, Pla2g6,
Pld3, Plec, Plekha5, Plin3, Plscr2, Pnrc1, Pof1b, Polr3gl, Ppp1r13b, Prkar2b, Prkce, Prom2, Prss8, Prxl2a, Prxl2c, Psmb8, Psme1, Ptpn13, Pwwp3b, Pxmp4, Rab17, Rab2b, Rab3il1, Rab6b, Rasd1,
Rbl2, Reep6, Rgs11, Rhob, Rigi, Rassf4, Rnd3, Rnf213, Rorc, Rsad2, Rsrp1, Rtp4, Samd9l, Scarb2, Scarna13, Scnn1a, Sec14l4, Selenbp1, Serinc5, Serpinf1, Sesn1, Sesn3, Sft2d2, Sgtb, Sike1,
Slc15a2, Slc17a5, Slc27a1, Slc31a2, Slc36a1, Slc49a4, Slc6a9, Slc7a7, Slc8b1, Smarca2, Smim14, Smpd1, Sorbs3, Sp100, Sp110, Spdyaos, Spty2d1, Sqor, Srgap2, Srr, Stat2, Stat5a, Stra6, Sult1a1, Syt7,
Tap1, Tapbp, TAZ, Tcn2, Tcp11l2, Tgfb2, Tgfbr3, Thap2, Tle4, Tlr3, Tmem176a, Tmem50a, Tmem59, Tnfsf10, Tor3a, Trafd1, Trib1, Trim14, Trim21, Trim25, Ttc38, Ttc7b, Txndc16, Ube2l6, Ulk1,
Ulk2, Uprt, Usp11, Usp18, Vegfd, Vwa5a, Wdr45, Wipi1, Xaf1, Xbp1, Ypel2, Ypel3, Ypel5, Zc3h12c, Zcchc24, Zdhhc1, Zfp36l1, Zfyve1

Down-regulated or lower (168):
Krt15, Cdca5, Tmsb4x, Polr2d, Ormdl1, Rfc3, Fanca, Mcm8, Tmem100, Cps1, Exo1, Ccne1, Nup43, Snord118, Padi1, Gemin6, Spc24, Ighm, Nek2, Kcnn4, Sell, Fbxo5, Dhfr, Vill, Dna2,
Uhrf1, Pola1, Dock8, Cdc45, Steap4, Cldn1, Itgb3, Rrp12, Bcl3, Mcm10, Melk, Donson, Bod1, Cxcl2, Asb17, Hmgcs1, Prim1, Rangap1, Cenpn, Nfkbia, Nuf2, Tipin, Orc1, Smc2, Cxcl5,
Adam22, Pip4k2b, Fancm, Tmem40, Fancb, Pls3, Krt19, Mrpl18, Spns2, Dtl, Rpa2, Snord35b, Gbe1, Rad51ap1, Sqle, Scgb1a1, Fbxo48, Mms22l, Rad54l, Krt23, Cdt1, Plac8, Polq, Slbp, Anxa8,
Clcf1, Gja1, Hells, Cited1, Zcwpw1, Krt78, Trip13, Lrr1, Edn1, Mybl2, Lhpp, Brca2, Mcm4, Gins2, Hmgb2, Snrpa1, Hsd17b7, Dpep1, Dscc1, Anapc15, Rad51, Cenpi, Umps, Mcm5, Fancd2,
Birc5, Ccne2, Tnnt2, Dars2, Snora16a, H1f1, Haus6, Cenpm, Rtel1, Snora33, Tdg, S100a16, Mustn1, Shcbp1, E2f8, Krt13, Pbk, Pole2, Snx7, Clspn, Zmynd19, Msmo1, Elmod1, Tmem97, Il33,
Cenpp, Cenpk, Neto2, Lgr6, Mcm3, NR1H5P, Dhrs7b, Wdr76, Krt6a, Pmf1, Tfrc, H2ac4, Ncapg2, Cyp51, Dnajc9, Dhcr7, Atad2, Rnaseh2b, Fignl1, Pdss1, Mmgt1, Cck, Atad5, Cdca8, Srl,
Idi1, Cnga1, Ppbp, Cxcl1, Krt14, Lig1, Hirip3, Timp1, Tcf19, Snhg5, Nup93, Nfkbiz, Krr1, Mcm2, Depdc7, Tmem54, Lss, Incenp

Gene list: TWIST1 OE MOUSE GSE50002 CREEDSID GENE 1078
Study: GSE50002
